# Plk1 Bi6727 Transforming Tgfb1 GSE142732 2

Organism: Mus musculus
Source: Enrichr library RNAseq Automatic GEO Signatures Mouse
Set type: genes differentially expressed between conditions of a GEO RNA-seq study

Up-regulated or higher (250):
Snd1, Atp6-ps, Pdcd4, Kif5a, Cep126, Serpini1, Itgb7, Mllt3, Sntb2, Trappc9, Primpol, Lyplal1, Ccp110, Kdm5b, Acly, Bin1, Gm28661, Mrtfa, Ccnd1, Klhl22, Smurf1, Plin3, Cercam, Wwox, Pet117,
Dzip1, Mapk8, Atp6v1a, Sash1, Pi4k2b, Oma1, Zfp97, Cnst, Akr1b1, Gm14324, Fbxo28, Sfrp1, Hyou1, Epb41l1, Trp53bp2, Tdg-ps, Kif13b, Klf5, Gm15080, Terf2ip, Ahi1, Xkr5, Rpl10a-ps1, Pxn, RP23-145I16.3,
Ust, Usp11, Nlk, Mcam, Atg14, Olr1, Gm4924, Kifc2, Ap3b1, St3gal1, Mmp9, Snx18, Dnase1, Kctd21, Exoc2, Kitl, Osgin1, Pld3, Fcsk, Csf1, Rad18, AW554918, Cgnl1, Rrm2b, Ier3,
Aldh3a2, Tmem202, Exoc4, Zbtb11, Ptgs1, Isyna1, Gdi1, Gm20517, Xpnpep3, Lrch2, Cdk2ap1rt, Ptpn4, Slx1b, IL1F9, Kcnd1, Eefsec, Sft2d2, Magi2, Senp8, Tmem50b, Cd53, Gfpt2, Acvrl1, Slc25a30, Bnip3l,
Clpb, Hsdl2, Gm15280, Clec11a, Gm18186, H60b, Zfyve1, Ift122, Acox1, Calcoco1, Sesn3, Brd2, Tdp1, Gdf11, Pcmtd1, Gm5799, Paxbp1, Inpp5f, Col20a1, Cpt1a, Dcun1d4, Etv1, Spon2, Hspa12a, Procr,
Vps8, Cnnm4, Gm13230, Kansl3, Fbf1, Nsun6, Nbea, Tom1l2, Dync1li2, Zswim8, Snx29, Galns, Nudcd1, Angptl4, Snap47, Zfp433, Lat2, Natd1, Spice1, Zfp811, Brox, Dync1li1, Phex, Srpx2, Cep170,
Ass1, Top3b, Ccdc171, Hoxd10, Gm10335, Akr1c18, Sp7, Tfcp2, Tektip1, Slc37a2, Nr4a2, Glul, Usp22, Sema7a, Hint2, Nos1, Nr3c2, Uros, Zkscan7, Ints4, Mast1, H4c8, Hmox1, Klf10, Nudt12,
Tecpr2, Hint3, Vps37b, Rmc1, Tmem260, Nmnat3, Plxna3, Acad11, Mpv17, Efnb2, Add2, Zfand5, Pspn, Nbr1, Lrrc20, H4c9, Ptges, Bcl2l11, Lrrc56, Abtb1, Gm4202, Slx4ip, Amt, Fbxw8, Gm10033,
Acsl4, Focad, Hps1, Ganab, Id4, Aplp2, Cpa4, Elp2, Mpp4, Slc20a2, Fchsd1, Rangap1, Sox4, Trap1, Map2k7, Kpna3, Hexim1, Akap8l, Fzd3, Cyp4f13, Ngf, Serpinb9b, Polr3a, Dixdc1, Trappc11,
Itpripl2, Ptgir, Mok, Gm29609, Katnal2, Chrnb2, Ypel4, Arih1, Aox1, Gigyf2, Nanp, Ccdc191, Tango6, Strada, Xntrpc, Nup93, Tnfrsf25, Ptges3-ps, Hs6st1, Pgd, Scaf8, Gm28438, Ttc39c, Septin6, Disp2

Down-regulated or lower (250):
Wwp2, Cldn12, Speer4a1, Fbxl2, Tpi1, Sh3gl3, Plp1, Pdk1, Mif, Nxph4, Dusp15, Cdc25b, Ankrd37, Ccn5, Eef1akmt2, Serpina3n, Tex26, Vamp2, Ifi27l2a, Gask1b, Pla2g7, Zfp961, Stk40, Srf, Klk10,
Sema3f, Ptpa, Gm6741, Pianp, Arrdc3, Gtf3c6, Tpsab1, Npl, Ak4, Myl9, Smoc1, Fndc4, Cbr2, Ramp3, Nlrc3, Ott, Tnfrsf1b, Efr3b, Cd34, Ddx60, Ccdc80, Cyp39a1, Uaca, Gm42785, Tmem86b,
Il12rb1, Col18a1, Gas6, Pttg1, Mybl2, Saa3, Flt3l, Gm15127, Nmi, Glis1, Dhx58, Loxl1, F3, Pik3ip1, Acta2, Cav1, Apol9a, Neurl2, Dbp, Sapcd2, Dhx34, Gm10182, Cxcl1, Gpr176, Ccl5,
Edn1, Acsl5, Tmem154, P2rx7, Has2, Hspb6, Cacng7, Cxcl10, Tinagl1, Pde1b, Slc39a13, Eno3, Rtp4, Vcam1, Tmem97, Cpne8, Ip6k3, Krt14, Opn3, Epdr1, Ccl2, Bnip3, Zfp467, Col8a1, Trmt112-ps2,
Tk1, Eogt, Krt16, Ccna2, Gjb3, Fbln5, Klhdc8a, Cavin3, Cd302, Eif5a2, Pmvk, Cda, Crtap, Vegfb, Adgrb2, Ccl8, Bcat2, Nusap1, S100a13, Tlnrd1, Tnnt2, Gm43542, Ifi204, Pcdhga8, Cxcl5,
Rasgrp3, Irf7, Oasl1, C1qtnf1, Cdc42ep5, Plin4, Dusp8, Pif1, Cx3cl1, Bak1, Prdx4, Cdk2ap1, Bdh2, Gm20695, Trib3, Slc29a1, Gstm2, Hoxd8, Il13ra1, Trac, Tarm1, Ednra, Gm14444, Hes1, Negr1,
Ppp1r15a, Wdr5b, Ifit1, Lpcat4, Ak5, Gper1, Trim47, Trim29, Gm7361, Tmem47, Usf2, Tll1, Rps13-ps2, Tapbpl, Postn, Gbp3, Tmem198b, Ska1, Tyro3, Slc7a5, Usp1, Cyp51, Pdia5, Pcolce, Csrnp1,
Sp100, A930004D18Rik, Mrpl23, Slc35c1, Cth, Rasgrp2, Prss23, Dynap, Exoc3l2, Isg15, Col5a2, Myo1h, S1pr3, Oxct1, Tnfrsf11b, Ifit3b, Myadm, Foxs1, D030025P21Rik, Clmb, Zfp36l2, Stmn4, Slc16a1, Bpifc, Fam162a,
Actr3b, Dlx1, Rhoj, Ccn2, Camk2n2, Serpinb8, Etv4, Bmf, Prl2c3, Ccl7, Nexn, Lxn, Dpep1, Fjx1, Rwdd2b, Ccn1, Ifi47, Cgn, Egr2, Ddit4, Oasl2, C1qtnf5, Ube2l6, P2rx3, Cavin2,
Apln, Dlc1, Prss46, Serpina3i, Lgi4, Mospd3, Htatip2, Pfkl, Notch4, Lipg, Camk1, Ptn, Svep1, Tgfb1i1, Tgfbi, Isg20, Xaf1, Egln3, Podnl1, Sdc3, Fut2b, Cav2, Ldha, Ctdnep1, Lamc2

Study: GSE142732
